BRD-K37486644
Homo sapiens, Harmonizome dataset LINCS L1000 CMAP Chemical Perturbation Consensus Signatures

Set type: small molecule perturbation
Association: gene-small molecule associations by differential expression of gene following small molecule perturbation
Measurement: gene expression by L1000 assay

Increased expression (315):
GADD45A, LRPAP1, CYP2D7, CFHR5, H2BC5, PROC, ELOVL6, F12, C8A, BTF3, TXNL4B, F11, APCS, PON1, RPLP0, CETN3, NR1I3, FGB, PTPN11, AGXT, LRAT, SKAP1, C8B, PTPN14, F9,
TMED10, MAT1A, SERPINA10, HAO1, SERPINA4, KIF26B, PLA2G2F, COL2A1, IKZF3, RPSA, CNMD, TM4SF4, CPN2, AFM, REC8, SH3GL3, NEK3, DMRT1, LZTS1, BAAT, SLC43A3, SLC27A5, ABCA6, GCGR, LAG3,
KNG1, CYP2C8, MGAT5, ANGPTL3, ABCB11, SLC22A1, PMCH, LGALS14, FOXD3, CCL16, SERPINC1, FAU, SLC10A1, GABRA5, PPIB, CYP2C9, VTN, SLC2A2, CD3G, FRMPD1, GCM1, MBL2, LECT2, HPR, IL2,
AMBP, P2RY10, COL11A2, GJA5, MAB21L2, NTSR1, AKR1C4, APOC3, ITIH1, APOF, AANAT, MAP4K1, MATN1, NPPA, PITPNB, CRHBP, KLF15, SLC22A7, SARDH, SIGLEC6, HBE1, PDE6H, IL4, SERPING1, NTRK1,
C6, F2, SPP2, EPHA7, CYP3A4, HYAL1, NOD2, RPS2, RASL12, GNB3, KCNJ8, RUVBL1, HPX, CSNK1G1, HTATSF1, IMPG1, C8G, AOPEP, F5, DSG2, AMACR, DDX1, LPAR2, GPR12, TTR,
TBCA, CYP1A2, MGAT3, PDPR, TSPAN2, PPP1R16B, RPS4X, CALB1, KCNK5, PRDM12, HOXC11, ST6GALNAC4, RGS14, TFR2, FKBP14, TMPRSS6, GABRR1, MFNG, ELAC2, EEF1B2, RAB30, C9, TACR3, MLNR, MCM3,
CLEC2D, XCR1, LTA, CYP3A43, CFHR2, MST1, ATXN1, SLC34A1, MYCNOS, KLKB1, NRG1, GPLD1, POLR2J4, UBE4A, R3HDM4, RGS13, CDO1, PLG, RDH16, OXT, AKAP6, CA6, SMU1, DESI1, RPS14,
CPB2, CDC14A, AADAC, BLTP3B, ALDH1B1, ESRRA, GYS2, DRD5, MAGEA11, DAB1, EML3, LGI2, GRB14, KANSL3, ASGR1, ZNF215, SLC6A15, FOXD2, ASGR2, LINC01260, UPB1, DUSP2, DOT1L, MN1, NPLOC4,
MMP24, ERBIN, AKR1D1, RPS9, NACA, CSNK1A1, FOXA2, FKBP2, WNT10B, CLDN11, RHBG, PGGHG, GNMT, RPS23, SCRN1, ERVMER34-1, FKBP11, NBR1, PRAMEF12, HOXC13, MVB12B, NOS3, HSD17B1, HMX1, DBF4B,
ITIH3, COASY, PSMD5, ST6GAL1, ORM1, CYP2E1, RPL30, RPL19, KCNA3, TBR1, DAZL, ABCG5, ZNF335, ITGA10, RARG, PKMYT1, KIF21B, H2AZ2, ACAA2, PSKH1, NR3C1, RBCK1, TNFSF8, BMP1, SH3TC2,
DSTN, ANKRD36, PSMD4, FRZB, SLC17A9, UGT2B4, MTSS2, JPT2, TRPV4, GCKR, ACOXL, SCRG1, PMS2P4, SLC38A4, AKR1C2, MATN3, OPRD1, SH2D1A, EPB41, MYO9B, DLX4, CFHR4, QPCTL, GPR75, TGIF2,
CCDC102B, MYCN, UBE2G1, MACO1, ZNF81, PDE6G, PCYT1A, C4BPB, MELTF, TAF4B, SLC4A2, ARID3A, NCAPD2, HNF1A, TMEM74B, IMPG2, CCDC198, CCAR2, CCR4, TREX2, VENTXP1, TMA7, HAPLN2, CCDC40, HTR7,
PCDHA9, TENM1, SLCO1B1, ST8SIA2, AICDA, CRYBA1, HOXA1, NSUN6, AP3B1, RPS16, ARR3, REEP1, FAM120A, PDC, TNK1

Decreased expression (215):
VPS9D1, DAB2, CD209, ATF5, FIG4, ZSCAN18, MSRA, MCM9, CMTM6, PKIG, ADAT1, MGST2, C1QB, CLEC4A, GPRC5D, IL7R, FCGBP, CAND1, RPA2, TMLHE, CREBL2, CD83, SUB1, RND3, TSPYL1,
IGFBP5, ZC3H12A, IGLL1, SLC16A6, MNDA, HHEX, RIPK2, NDUFB11, SERPINB1, DYNLRB1, C1QA, ZER1, AMD1, OLFM4, P2RY13, SLC25A37, CAMK1, TNFSF13, RBM47, MRPL40, CD86, PLBD1, ARMC9, TPK1, PAMR1,
DIO2, HLA-DMB, ORAI3, CCN3, RNASE6, TYRP1, PARP8, CLCA4, GSTM4, BRINP2, SLC35A2, GP5, SNX24, LYRM9, IFT27, KLRB1, KCNQ1, CLEC7A, ERO1A, RNASET2, LRIG1, SCAND1, MUC1, MLYCD, ZWINT,
ZCCHC2, CXCL3, MLH3, SPRY2, CRTAP, SF3A3, GPD1L, WFDC1, CSRP2, ELAPOR1, MCOLN3, CPEB1, APPL1, HLA-DMA, TOP2A, DDAH1, NEK4, S100A9, TEX41, KCNK3, FHIT, MSH6, CD163, SLC25A36, ALOX12,
HLA-DRB6, STX4, MAGEH1, MS4A6A, HPSE2, SH3YL1, DUOX2, UST, ATP5MF, F13A1, TMEM268, S100A12, C1orf54, FAM184A, BBOF1, RAB8A, CASQ1, TGFA, CXCL8, GEMIN8, BDH2, AKR7A2, S100A13, IGSF6, SLC4A4,
CA8, MAFF, VAMP8, TMPRSS11E, TMEM254, STAC, COQ7, KCNJ6, PRSS16, SPAG16, TBC1D19, CRNN, MS4A5, GALC, MBD5, CD302, OGFRL1, DEFA4, A2M, TSPYL4, NR3C2, VPREB3, MRTFB, SFMBT1, CD1C,
CENPU, ZNF91, SLC30A9, SULT1A1, SH3BGRL, SPATA7, SYK, CASP1, DYNC2LI1, CCL13, PGLS, HSD17B11, CEP68, ANKRD13C-DT, ENOX2, NEURL1, ZNF134, PPP3CC, FRAS1, MTHFSD, CPQ, COPS7A, CRISP3, MS4A4A, SAXO6,
ADM, ZNF764, GNG11, STX8, ALOX5AP, OLFM1, PTEN, PLGRKT, KIF5C, SIGLEC1, URB1, LZTFL1, SCGB1D2, AP3M2, LY6D, AAGAB, CEACAM8, TNFRSF14, RAB20, TRMT5, KATNBL1, DIAPH2, CCDC81, MANBA, CARD9,
FBXL4, CYBB, MMP8, MAFB, NPC2, TAGLN, MC2R, CEP43, SNAPC1, PHLPP2, DENND2D, PIERCE1, CDC45, SULT1A2, COMMD4
